# CPC013 HCC515 6H-BRD-K50140147-10.0

Organism: Homo sapiens
Source: Enrichr library LINCS L1000 Chem Pert
Set type: genes differentially expressed after treatment with a drug or compound
Resource: https://clue.io/

Up-regulated or higher (58):
ANKRD12, CCNA2, CBLL1, FZD7, CIZ1, EI24, DECR1, ODR4, MIS18A, DKK3, APEH, MARS1, SHTN1, LSM14A, BNC2, ARID5B, SPAG7, EP300, CADM4, ETV2, PDIA5, PNLIPRP2, DPM2, CASKIN2, ABCC6,
EXT1, CUL5, POLB, LMO4, CDHR1, CTAG2, ETHE1, ABI3BP, FBXL12, CCNH, TM4SF1, HUS1, MMP1, P4HA2, CALM3, KANSL1L, CLN5, DNAH6, GNG5, CLN3, FBXO9, PTGES, CD81, POLD4, ABI2,
AK2, COPS8, OSM, C2orf68, CLTA, NOP14-AS1, CREBBP, CFH

Down-regulated or lower (44):
- BAD (BCL2 associated agonist of cell death)
- ARHGAP15 (Rho GTPase activating protein 15)
- BLOC1S1 (biogenesis of lysosomal organelles complex 1 subunit 1)
- HNRNPAB (heterogeneous nuclear ribonucleoprotein A/B)
- AKR1B1 (aldo-keto reductase family 1 member B)
- PHKB (phosphorylase kinase regulatory subunit beta)
- IGFBP6 (insulin like growth factor binding protein 6)
- HDAC6 (histone deacetylase 6)
- ADAMTS7 (ADAM metallopeptidase with thrombospondin type 1 motif 7)
- ARHGAP25 (Rho GTPase activating protein 25)
- FAM153A (family with sequence similarity 153 member A)
- CD27 (CD27 molecule)
- ZNF862 (zinc finger protein 862)
- EIF5A (eukaryotic translation initiation factor 5A)
- ATP6V1D (ATPase H+ transporting V1 subunit D)
- HLA-DMA (major histocompatibility complex, class II, DM alpha)
- LAMA3 (laminin subunit alpha 3)
- CHD8 (chromodomain helicase DNA binding protein 8)
- NALF1 (NALCN channel auxiliary factor 1)
- AKR1C1 (aldo-keto reductase family 1 member C1)
- AJAP1 (adherens junctions associated protein 1)
- SH3BP5 (SH3 domain binding protein 5)
- ADI1 (acireductone dioxygenase 1)
- FGA (fibrinogen alpha chain)
- LINC01565 (long independently transcribed non-coding RNA 1565)
- BLNK (B cell linker)
- EMC7 (ER membrane protein complex subunit 7)
- RITA1 (RBPJ interacting and tubulin associated 1)
- HESX1 (HESX homeobox 1)
- RFC2 (replication factor C subunit 2)
- FAM149B1 (family with sequence similarity 149 member B1)
- BCAP29 (B cell receptor associated protein 29)
- CA4 (carbonic anhydrase 4)
- ACSBG1 (acyl-CoA synthetase bubblegum family member 1)
- ARNT2 (aryl hydrocarbon receptor nuclear translocator 2)
- DPF2 (double PHD fingers 2)
- AOAH (acyloxyacyl hydrolase)
- KRT10 (keratin 10)
- ARMC9 (armadillo repeat containing 9)
- UGDH (UDP-glucose 6-dehydrogenase)
- ADCK2 (aarF domain containing kinase 2)
- ARHGAP19 (Rho GTPase activating protein 19)
- KXD1 (KxDL motif containing 1)
- PPP1R14B (protein phosphatase 1 regulatory inhibitor subunit 14B)
